# CPC006 HCC515 6H-vorinostat-11.1

Organism: Homo sapiens
Source: Enrichr library LINCS L1000 Chem Pert
Set type: genes differentially expressed after treatment with a drug or compound
Resource: https://clue.io/

Up-regulated or higher (174):
CPNE6, PTPRC, ALDH7A1, DPT, ALG8, FBXO24, BBIP1, CA12, CEACAM3, CCNA2, GALR2, FOXC2, COL1A1, SLC14A2, KHDRBS3, DST, BCL6, UBE2C, HERC6, CD1B, C2orf68, COPS7B, C1orf35, PROS1, GCG,
CRYZL1, CHRDL1, CUL4B, FZD9, PNLIPRP2, POU3F2, DICER1, EXOC7, F7, GNB5, BNIP3, GNAI2, ABRAXAS2, VWA7, BAP1, CCDC144A, MIA2, ACKR4, C2orf72, GAPVD1, KIF18A, CAMK2B, CLU, IGHM, CXCL11,
MPIG6B, CALR, ARIH1, ALAS1, CAPRIN1, MCOLN1, ITIH3, DDR1, APBB2, ATXN10, COL18A1, CLDN15, CXCL3, ETV2, ATP6V1D, CEP72, FAM117A, ASPH, DNAH3, DRD1, CD8B, STX1A, IL22RA1, CTNNA1, ZNF512B,
DAPK1, HLA-C, GNAI3, ENPP1, FOSL2, KAZN, COPS8, CYP51A1, SACM1L, ALAD, ALOX15, TAF7L, ARL4C, ANKRA2, SDHB, BAX, ISOC1, GRN, CDC14B, MAP3K4, CTBP1, CALCRL, C6orf120, MAP2K5, ATP7A,
GOLGA1, CREG1, PTBP2, MELK, HES1, CRISP1, CACTIN, AR, FAM182B, PGM1, ENSA, LHFPL6, IMP4, DGCR8, ARHGAP28, KCNN1, KAT7, CAPN9, F10, TMEM97, HSPH1, ITGA7, COCH, PARD3, DSG2,
EXOG, PRY, BMP15, ADAMTS3, FGF8, RBCK1, ITGB4, EFR3B, CORO1B, ARHGAP29, PATJ, AQP4, DHRS12, PLS1, P2RY2, ADAMTS7, APAF1, APOE, NQO1, RADX, EPOR, APBA1, CEP68, ARPP19, GNAQ,
DRP2, REX1BD, CXCL10, XK, DNASE1L3, TAF4, GADD45A, TGFB2, CACNA1D, BTD, ARID1A, BRCA2, C10orf95, TEDC2, DNAJB1, ITSN1, ZNF586, CLCN4, ESRRA, GTF2H3, CCNA1, BMP10, CLCN7, NPY

Down-regulated or lower (114):
- ABL2 (ABL proto-oncogene 2, non-receptor tyrosine kinase)
- ACTR2 (actin related protein 2)
- ACTR5 (actin related protein 5)
- ACVR1 (activin A receptor type 1)
- ADAMTS6 (ADAM metallopeptidase with thrombospondin type 1 motif 6)
- AIMP2 (aminoacyl tRNA synthetase complex interacting multifunctional protein 2)
- AK4 (adenylate kinase 4)
- AKR1C1 (aldo-keto reductase family 1 member C1)
- ALDH1L1 (aldehyde dehydrogenase 1 family member L1)
- ALX3 (ALX homeobox 3)
- AMACR (alpha-methylacyl-CoA racemase)
- AP1M2 (adaptor related protein complex 1 subunit mu 2)
- AP2S1 (adaptor related protein complex 2 subunit sigma 1)
- ARHGAP25 (Rho GTPase activating protein 25)
- ARHGAP32 (Rho GTPase activating protein 32)
- ARL3 (ARF like GTPase 3)
- ASGR1 (asialoglycoprotein receptor 1)
- ASMTL-AS1 (ASMTL antisense RNA 1)
- ATP6V0E1 (ATPase H+ transporting V0 subunit e1)
- AURKA (aurora kinase A)
- B3GALT1 (beta-1,3-galactosyltransferase 1)
- BAHCC1 (BAH domain and coiled-coil containing 1)
- BBIP1 (BBSome interacting protein 1)
- BBS4 (Bardet-Biedl syndrome 4)
- BHLHE40 (basic helix-loop-helix family member e40)
- BIN1 (bridging integrator 1)
- BMP4 (bone morphogenetic protein 4)
- C7 (complement C7)
- CACNG2 (calcium voltage-gated channel auxiliary subunit gamma 2)
- CADM4 (cell adhesion molecule 4)
- CAMK2B (calcium/calmodulin dependent protein kinase II beta)
- CASP10 (caspase 10)
- CASP3 (caspase 3)
- CCL22 (C-C motif chemokine ligand 22)
- CCL5 (C-C motif chemokine ligand 5)
- CCNT2 (cyclin T2)
- CD151 (CD151 molecule (Raph blood group))
- CD84 (CD84 molecule)
- CDHR1 (cadherin related family member 1)
- CDHR5 (cadherin related family member 5)
- CELF2 (CUGBP Elav-like family member 2)
- CEP43 (centrosomal protein 43)
- CGGBP1 (CGG triplet repeat binding protein 1)
- CHL1 (cell adhesion molecule L1 like)
- CISD1 (CDGSH iron sulfur domain 1)
- CLDN7 (claudin 7)
- CMKLR1 (chemerin chemokine-like receptor 1)
- COMT (catechol-O-methyltransferase)
- CRB1 (crumbs cell polarity complex component 1)
- CRYBB1 (crystallin beta B1)
- CSPG5 (chondroitin sulfate proteoglycan 5)
- CUL9 (cullin 9)
- CYP1A1 (cytochrome P450 family 1 subfamily A member 1)
- CYP2A7P1 (cytochrome P450 family 2 subfamily A member 7 pseudogene 1)
- CYTH1 (cytohesin 1)
- DAXX (death domain associated protein)
- DDX3X (DEAD-box helicase 3 X-linked)
- DIAPH1 (diaphanous related formin 1)
- DMAC2L (distal membrane arm assembly component 2 like)
- DNASE2 (deoxyribonuclease 2, lysosomal)
- DPH5 (diphthamide biosynthesis 5)
- EED (embryonic ectoderm development)
- EHD2 (EH domain containing 2)
- EHMT1 (euchromatic histone lysine methyltransferase 1)
- EIF1AX (eukaryotic translation initiation factor 1A X-linked)
- EPHA3 (EPH receptor A3)
- EPHB1 (EPH receptor B1)
- ERAP1 (endoplasmic reticulum aminopeptidase 1)
- ERAP2 (endoplasmic reticulum aminopeptidase 2)
- ERGIC3 (ERGIC and golgi 3)
- ERLIN1 (ER lipid raft associated 1)
- FBXO11 (F-box protein 11)
- FERMT2 (FERM domain containing kindlin 2)
- FHL1 (four and a half LIM domains 1)
- FHL2 (four and a half LIM domains 2)
- FTSJ1 (FtsJ RNA 2'-O-methyltransferase 1)
- FZD2 (frizzled class receptor 2)
- GABRR2 (gamma-aminobutyric acid type A receptor subunit rho2)
- GHITM (growth hormone inducible transmembrane protein)
- GLRX (glutaredoxin)
- GLRX2 (glutaredoxin 2)
- GOSR2 (golgi SNAP receptor complex member 2)
- GPR137 (G protein-coupled receptor 137)
- H3C8 (H3 clustered histone 8)
- HFE (homeostatic iron regulator)
- HILPDA (hypoxia inducible lipid droplet associated)
- HIPK2 (homeodomain interacting protein kinase 2)
- IL4R (interleukin 4 receptor)
- JMJD6 (jumonji domain containing 6, arginine demethylase and lysine hydroxylase)
- KNG1 (kininogen 1)
- METRN (meteorin, glial cell differentiation regulator)
- NUSAP1 (nucleolar and spindle associated protein 1)
- OR7C1 (olfactory receptor family 7 subfamily C member 1)
- PCLAF (PCNA clamp associated factor)
- PCM1 (pericentriolar material 1)
- PHKB (phosphorylase kinase regulatory subunit beta)
- PRDX6 (peroxiredoxin 6)
- PUS7L (pseudouridine synthase 7 like)
- RFX5 (regulatory factor X5)
- RRN3 (RNA polymerase I transcription factor RRN3)
- SGF29 (SAGA complex associated factor 29)
- SH3BP5 (SH3 domain binding protein 5)
- SHB (SH2 domain containing adaptor protein B)
- SMNDC1 (survival motor neuron domain containing 1)
- STAT5B (signal transducer and activator of transcription 5B)
- TCERG1 (transcription elongation regulator 1)
- TRIO (trio Rho guanine nucleotide exchange factor)
- TSPAN3 (tetraspanin 3)
- TUBB6 (tubulin beta 6 class V)
- USP14 (ubiquitin specific peptidase 14)
- XBP1 (X-box binding protein 1)
- YRDC (yrdC N6-threonylcarbamoyltransferase domain containing)
- ZNF148 (zinc finger protein 148)
- ZNF232 (zinc finger protein 232)
